# Reprogramming Tob2-Promoted Global Turnover GSE137170 1

Organism: Homo sapiens
Source: Enrichr library RNAseq Automatic GEO Signatures Human
Set type: genes differentially expressed between conditions of a GEO RNA-seq study

Up-regulated or higher (250):
HS6ST1, TMEM198, MNX1, NLRX1, ZNF358, GYG1, F8A3, ZNF444, ZXDC, GNB1L, ATF5, MARCKSL1, DDX59, CENPB, PWWP2B, RNF166, PXDC1, TRIM47, ZNRF3, E2F7, METTL4, JDP2, ARMC5, FOXF2, C9orf40,
FBXW5, ARRDC1, FAM222A, FBXL18, PARVB, SLC66A2, ENKD1, CDC42EP1, TIMM13, SIX2, PEX10, CCNO, PANX2, EIF4EBP2, LRRC14, DGCR6L, RGS19, STOX1, F12, CAMK2N2, ATP6V1E2, EXOSC6, FDX2, CCDC107, RPL13,
MARVELD1, VPS37C, ECHDC3, POLR3H, SAC3D1, MTG2, OPA3, TBX1, ACOT2, METRNL, TCF19, GTF3C5, ZNF672, CENPV, MICALL1, GJD3, ITPRIPL2, METTL26, KEAP1, AURKB, AMH, ASB13, PLAGL1, LHX2, YDJC,
ELOF1, CHDH, RABIF, CAB39, BCL7C, SYDE1, PAQR4, EPPK1, FZD9, AIMP2, RFNG, MRPL57, CYB561D2, PDCD7, DUSP7, AGAP2, TMEM250, BCL7B, PCNA, RBM15B, NTMT1, CNP, ZMYND19, CPT2, RNF135,
TPRN, MESP1, PTPN9, CMTM4, MDFI, SLX9, UBE2S, TK1, HOXB7, CDK13, MED19, B3GALT6, LRP5, H2AC25, MKX, PDXP, SIGIRR, ZNF316, MEX3A, CDCA3, MRPS26, ADRM1, ARID3A, EPOP, NUP62,
INPP5E, COQ4, IL17D, ATXN7L3B, PURB, TUBB3, TSPYL3, GUCD1, H2AX, HYAL2, CHPF, TEDC2, RTL8B, YWHAH, ZFTRAF1, PUSL1, SYNGR3, CEBPG, PIGQ, NFIC, FEN1, ZNF524, KCTD5, MRPL12, C8orf82,
PHC2, MAGEF1, MLST8, HPDL, HES7, FAM32A, DEXI, HRAS, SCMH1, ZBTB22, RASIP1, BORA, PRDX2, MXD4, TIMM29, TPGS1, SCAND1, KIAA1958, INTS11, PRKAR1B, BOK, MTERF3, DXO, SLC25A29, TOR4A,
GADD45GIP1, DOHH, FAM78A, YEATS4, AXIN1, GFOD2, HSD11B1L, TINF2, CCDC88C, ZNF837, NCBP2AS2, CTDP1, STK35, BCL7A, CHST14, FAM120C, UBB, MAML1, THEM6, SACK1H, TEX30, RABL6, ZNF787, RBM38, LRFN3,
REPIN1, MAFA, ARHGAP39, KLHL29, TEDC1, CTNNBIP1, NUDT19, IRS1, EXOC3, CCDC85B, MIF4GD, TPPP, IFRD2, GPRIN1, METTL25B, NFIX, BAIAP2, PAGR1, SIX5, TMEM129, CHPF2, MRPL54, SSNA1, KLF16, FLYWCH2,
ZNF282, ZNF395, THAP10, FAM219A, FBXL8, ZBTB46, TMUB1, CBX2, TLNRD1, ABCD1, UQCC3, ZNF579, FKRP, SMIM10L1, ZNF783, THAP11, NCOA5, C19orf12, ASF1B, BEND3, ZBTB42, ZFTA, JPH1, FAM20C, C1orf122

Down-regulated or lower (250):
ABCA5, ABCC2, ABCG2, ACSL5, ADAM9, ADAMTS10, ADGRG1, AKT3, ALG9, ANAPC5, ANXA8L1, AOPEP, AP000769.1, ASAH1, ATP2B4, ATP6V1C2, ATP7A, ATP8B2, ATP9A, AXL, BECN1, BICC1, BLOC1S6, BMS1P22, BOD1L1,
C4BPB, CALCOCO1, CALD1, CASP10, CD109, CD55, CENPT, CEP95, CERS5, CHD2, CICP27, CLCN6, CLU, CMTR1, COL4A5, CPD, CRIP1, CSPP1, CSTF3, CTSB, CYLD, CYP24A1, DDX60L, DMTF1, DNAH14,
DNAJC10, DOCK5, DPY19L4, DRAM2, EDEM2, EDIL3, EIF3FP1, ELAPOR1, ELOVL6, ELP2, EMP1, EPS8L2, ERN1, F11R, F2R, FAM157A, FANCD2, FBN1, FGFBP1, FOXP2, FRYL, FSD1L, FYRD1, GABARAPL1, GABRP,
GALNT6, GALNT7, GCC2, GFM2, GLRX, GON4L, GUF1, HACD1, HDAC5, HEBP2, HECTD2, HECTD3, HHIPL2, HMGCL, HSPB7, HSPD1P11, IDH3A, IFIT1, IGFL4, IKBKE, IL23R, ITGA3, KCNAB1, KCNN4, KLC4,
KRT7, LAMB3, LIMCH1, LIPA, LMO7, LNPEP, LPCAT3, LPIN1, LRRC37A, LRRC37A2, LSS, LTBP2, LYPD3, LYST, MARF1, MBOAT2, MCAM, MCTP1, MEAK7, MGLL, MGST1, MGST3, MIA2, MINDY2, MINDY3,
MSI2, MTA3, MTBP, MTHFD2L, MTURN, MYLK3, MYOF, NAV2, NBEAL1, NBPF10, NBPF8, NCAM2, NDRG1, NEXN, NFKB2, NNT, NOPCHAP1, NPR1, NREP, OCIAD1, OFD1, OGA, OPTN, PABIR3, PCCA,
PDLIM5, PEAR1, PFKFB2, PIAS2, PIEZO2, PIK3C3, PINK1, PLAT, PLP2, PPFIBP1, PPM1L, PPP4R1L, PRKAA2, PRKCD, PRTG, PTCD3, PZP2P, RALGPS2, RHOBTB3, RIOK3, RP11-1023L17.1, RP11-274B21.1, RP11-295P9.13, RP11-434D12.1, RP11-98J23.2,
RP4-613B23.5, RPL23AP82, RPL32P3, RUFY3, S100A10, S100A14, S100A16, S100A4, S100P, SAT1, SCARB1, SDC4, SEC22B, SEMA3B, SEMA3C, SEPTIN14, SERPINE1, SERPINE2, SERPINI1, SESTD1, SH3TC1, SHTN1, SLC11A2, SLC37A3, SLC41A2,
SLITRK5, SNAP25, SNCG, SNX1, SNX14, SNX18P3, SP140L, SPATA12, SPDYE16, SPPL2A, SREBF1, SRPX2, ST3GAL4, STAG3, STARD4, STRA6, STX1A, STXBP1, SYNE1, TANC1, TAPT1, TCEAL3, TFPI, TGFBI, TINAGL1,
TJP1, TLL1, TM2D1, TMED4, TMEM135, TMEM242, TMEM63C, TOB2, TPTE2P2, TRAPPC11, TRAPPC2, TRIM16, TRIM2, TRIML2, TRMT13, UNC50, USP33, UTRN, WDFY2, WDR11, WDR91, WFDC1, YPEL5, ZDHHC24, ZNG1A

Study: GSE137170
